MGS152 Murine myoblast Ala expansion in overexpressed Pabpn1 OPMD v untransfected PMID Unknown
Mus musculus, Enrichr library SysMyo Muscle Gene Sets

Set type: genes differentially expressed in disease samples or models against controls
Resource: http://sys-myo.rhcloud.com/

Down-regulated or lower (68):
- Myo7a (myosin VIIA)
- Ppp1r15a (protein phosphatase 1, regulatory subunit 15A)
- P4HBSH3BGRL3
- Lpcat1 (lysophosphatidylcholine acyltransferase 1)
- Pdia5 (protein disulfide isomerase associated 5)
- Pla2g4a (phospholipase A2, group IVA (cytosolic, calcium-dependent))
- Ndufc2 (NADH:ubiquinone oxidoreductase subunit C2)
- Axl (AXL receptor tyrosine kinase)
- Calr (calreticulin)
- Crisp2 (cysteine-rich secretory protein 2)
- Htra1 (HtrA serine peptidase 1)
- Dnajb9 (DnaJ heat shock protein family (Hsp40) member B9)
- Scn7a (sodium channel, voltage-gated, type VII, alpha)
- Lrp1 (low density lipoprotein receptor-related protein 1)
- Col18a1 (collagen, type XVIII, alpha 1)
- Col5a3 (collagen, type V, alpha 3)
- Cthrc1 (collagen triple helix repeat containing 1)
- Fabp5 (fatty acid binding protein 5, epidermal)
- Nnmt (nicotinamide N-methyltransferase)
- Selenbp2 (selenium binding protein 2)
- Fbln2 (fibulin 2)
- Angptl4 (angiopoietin-like 4)
- Ero1a (endoplasmic reticulum oxidoreductase 1 alpha)
- Col6a3 (collagen, type VI, alpha 3)
- Nid1 (nidogen 1)
- Naglu (alpha-N-acetylglucosaminidase (Sanfilippo disease IIIB))
- Sdc1 (syndecan 1)
- Tmem198b (transmembrane protein 198b)
- Sparc (secreted acidic cysteine rich glycoprotein)
- Tnfrsf1a (tumor necrosis factor receptor superfamily, member 1a)
- Tgif1 (TGFB-induced factor homeobox 1)
- Tusc3 (tumor suppressor candidate 3)
- Hbegf (heparin-binding EGF-like growth factor)
- Rpl23 (ribosomal protein L23)
- Sppl2b (signal peptide peptidase like 2B)
- Rpl28 (ribosomal protein L28)
- Pcolce (procollagen C-endopeptidase enhancer protein)
- Muc13 (mucin 13, epithelial transmembrane)
- Col11a1 (collagen, type XI, alpha 1)
- Lama4 (laminin, alpha 4)
- Igfbp7 (insulin-like growth factor binding protein 7)
- Hspa5 (heat shock protein family A (Hsp70) member 5)
- Hmox1 (heme oxygenase 1)
- Pros1 (protein S (alpha))
- Grem2 (gremlin 2, DAN family BMP antagonist)
- Efemp2 (epidermal growth factor-containing fibulin-like extracellular matrix protein 2)
- Kdelr3 (KDEL (Lys-Asp-Glu-Leu) endoplasmic reticulum protein retention receptor 3)
- S100a11 (S100 calcium binding protein A11)
- Gadd45b (growth arrest and DNA-damage-inducible 45 beta)
- Praf2 (PRA1 domain family 2)
- Bgn (biglycan)
- Krtcap2 (keratinocyte associated protein 2)
- Tuba1c (tubulin, alpha 1C)
- Eif1 (eukaryotic translation initiation factor 1)
- Cd47 (CD47 antigen (Rh-related antigen, integrin-associated signal transducer))
- Hs1bp3 (HCLS1 binding protein 3)
- Pabpc1 (poly(A) binding protein, cytoplasmic 1)
- Tmem176b (transmembrane protein 176B)
- Cks1b (CDC28 protein kinase 1b)
- Ikbip (IKBKB interacting protein)
- Akip1 (A kinase interacting protein 1)
- Ddit3 (DNA-damage inducible transcript 3)
- Rassf1 (Ras association (RalGDS/AF-6) domain family member 1)
- Serpine1 (serine (or cysteine) peptidase inhibitor, clade E, member 1)
- Dhrs3 (dehydrogenase/reductase 3)
- Sec22b (SEC22 homolog B, vesicle trafficking protein)
- Loxl3 (lysyl oxidase-like 3)
- Col6a1 (collagen, type VI, alpha 1)
